Organism: Homo sapiens
Source: Enrichr library LINCS L1000 Chem Pert
Set type: genes differentially expressed after treatment with a drug or compound
Resource: https://clue.io/

Up-regulated or higher (81):
- ABAT (4-aminobutyrate aminotransferase)
- ABCA4 (ATP binding cassette subfamily A member 4)
- ADAMTS8 (ADAM metallopeptidase with thrombospondin type 1 motif 8)
- ALDH9A1 (aldehyde dehydrogenase 9 family member A1)
- ALOX5AP (arachidonate 5-lipoxygenase activating protein)
- AMACR (alpha-methylacyl-CoA racemase)
- ANK2 (ankyrin 2)
- ASB4 (ankyrin repeat and SOCS box containing 4)
- ASMTL (acetylserotonin O-methyltransferase like)
- ATP2A3 (ATPase sarcoplasmic/endoplasmic reticulum Ca2+ transporting 3)
- BAHCC1 (BAH domain and coiled-coil containing 1)
- BBS4 (Bardet-Biedl syndrome 4)
- BECN1 (beclin 1)
- CAPZA2 (capping actin protein of muscle Z-line subunit alpha 2)
- CASKIN2 (CASK interacting protein 2)
- CCR9 (C-C motif chemokine receptor 9)
- CD4 (CD4 molecule)
- CD80 (CD80 molecule)
- CEP97 (centrosomal protein 97)
- CHD1L (chromodomain helicase DNA binding protein 1 like)
- CNOT7 (CCR4-NOT transcription complex subunit 7)
- COLGALT2 (collagen beta(1-O)galactosyltransferase 2)
- CPNE6 (copine 6)
- CTRB2 (chymotrypsinogen B2)
- CYP2C9 (cytochrome P450 family 2 subfamily C member 9)
- DCAF8 (DDB1 and CUL4 associated factor 8)
- DCLK1 (doublecortin like kinase 1)
- DIPK2B (divergent protein kinase domain 2B)
- DPF2 (double PHD fingers 2)
- ESR1 (estrogen receptor 1)
- EYA2 (EYA transcriptional coactivator and phosphatase 2)
- FAM234B (family with sequence similarity 234 member B)
- FER (FER tyrosine kinase)
- FKBP1A (FKBP prolyl isomerase 1A)
- GABBR2 (gamma-aminobutyric acid type B receptor subunit 2)
- GNAT1 (G protein subunit alpha transducin 1)
- GNL3L (G protein nucleolar 3 like)
- H2BC8 (H2B clustered histone 8)
- IGFALS (insulin like growth factor binding protein acid labile subunit)
- IL15 (interleukin 15)
- ITCH (itchy E3 ubiquitin protein ligase)
- ITGA1 (integrin subunit alpha 1)
- ITGA2B (integrin subunit alpha 2b)
- ITGBL1 (integrin subunit beta like 1)
- ITSN1 (intersectin 1)
- KAT7 (lysine acetyltransferase 7)
- KCNJ12 (potassium inwardly rectifying channel subfamily J member 12)
- KHDRBS3 (KH RNA binding domain containing, signal transduction associated 3)
- LDB3 (LIM domain binding 3)
- LEPR (leptin receptor)
- MVB12B (multivesicular body subunit 12B)
- NIPSNAP2 (nipsnap homolog 2)
- NR0B1 (nuclear receptor subfamily 0 group B member 1)
- NR0B2 (nuclear receptor subfamily 0 group B member 2)
- OGFRL1 (opioid growth factor receptor like 1)
- PDE4DIP (phosphodiesterase 4D interacting protein)
- PODNL1 (podocan like 1)
- POLR1HASP (POLR1H antisense, pseudogene)
- PPP1CC (protein phosphatase 1 catalytic subunit gamma)
- PRY (PTPN13 like Y-linked)
- RBFOX1 (RNA binding fox-1 homolog 1)
- RBM6 (RNA binding motif protein 6)
- RHOV (ras homolog family member V)
- SPDL1 (spindle apparatus coiled-coil protein 1)
- SPINK2 (serine peptidase inhibitor Kazal type 2)
- TM4SF1 (transmembrane 4 L six family member 1)
- TMEM132A (transmembrane protein 132A)
- VIPAS39 (VPS33B interacting protein, apical-basolateral polarity regulator, spe-39 homolog)
- ZNF839 (zinc finger protein 839)
- ZNF84 (zinc finger protein 84)
- ZNF93 (zinc finger protein 93)
- ZNHIT1 (zinc finger HIT-type containing 1)
- ZNRF4 (zinc and ring finger 4)
- ZP2 (zona pellucida glycoprotein 2)
- ZPBP (zona pellucida binding protein)
- ZRSR2 (zinc finger CCCH-type, RNA binding motif and serine/arginine rich 2)
- ZSCAN12 (zinc finger and SCAN domain containing 12)
- ZSCAN16 (zinc finger and SCAN domain containing 16)
- ZYX (zyxin)
- ZZEF1 (zinc finger ZZ-type and EF-hand domain containing 1)
- ZZZ3 (zinc finger ZZ-type containing 3)

Down-regulated or lower (125):
ABCC3, ABCF2, ABCF3, ACKR4, ADAM28, ADAMTS7, AGXT, AICDA, ALDH4A1, ALDOB, AOX1, AP3S2, APOC4, APOE, ASGR2, ASH1L, BDH2, BPHL, BRCA2, BTG3, C2orf68, C2orf72, CA12, CACTIN, CACYBP,
CALR, CALU, CALY, CANX, CCDC88A, CCNC, CELSR3, CENPN, CFAP410, CHML, CHRDL1, CKAP4, CLCA2, CLINT1, CLPTM1, CLTB, CNN3, CNOT4, CNOT6, COL8A1, COX16, CR2, CRCP, CRIPT, CSGALNACT2,
CSNK2A2, CSPG5, CYP17A1, CYP1A1, DAZAP1, DCAF11, DGKD, DHRS2, DOK4, DPT, DPY19L2P2, DTNB, DUS4L, EAF2, ECPAS, ELAVL1, EPHX2, ERLIN1, ESR2, ESRRA, EVPL, FAM120A, FBN2, FETUB, FOXD2,
GAPVD1, GGCX, GNAQ, GNB5, GRWD1, HFE, HMBS, HMOX2, IDS, IDUA, IGF1R, IMPDH1, IRS1, ITGA4, KANSL1L, KIAA0319L, KIF1C, KNOP1, LINC00588, LLPH, MRM2, NCAPD2, NHLRC2, NOX5, NR3C2,
NRG1, OXA1L, PGRMC1, PRDM10, PRDM16, RAB27A, SENP6, SLC35F2, SRC, STAMBP, TAF7L, TBP, TNFRSF21, TWF2, ZNF79, ZNF8, ZNF821, ZNF83, ZNF862, ZNF91, ZSCAN18, ZSCAN2, ZSCAN5A, ZSWIM1, ZWILCH

Set: CPC013 NEU 24H-BRD-A75931230-10.0
